Organism: Homo sapiens
Source: Enrichr library RNAseq Automatic GEO Signatures Human
Set type: genes differentially expressed between conditions of a GEO RNA-seq study

Up-regulated or higher (250):
ABR, ACSL3, ACSS2, ADM, ADM2, AK4, AKAP7, AL513122.2, ALDOC, ANKZF1, APOBEC3C, AQP3, ARAP1, ARG1, ARHGAP45, ARHGEF2, ARLN, ATF3, BCL6, BHLHE40, BMF, BNIP3, BNIP3L, BTG1, CAPN5,
CARD10, CASP7, CAVIN1, CCNG2, CDH1, CDHR5, CDKN1A, CDKN2B, CEACAM1, CITED2, CKB, CP, CPM, CREB3L1, CREB3L3, CTSE, CX3CL1, DEPTOR, DHCR7, DIPK2A, DMTN, DPYSL2, DPYSL4, DUSP1, DUSP6,
DYSF, EDEM1, EFNA1, EGLN1, ELF3, ENO2, EPPK1, ERO1A, ESPN, FAM13A, FAM162A, FAM47E-STBD1, FAXDC2, FILIP1L, FOS, FOSL2, FSTL3, FZD4, FZD7, GABBR2, GADD45B, GBE1, GCH1, GCNT1, GDF15,
GM2A, GPR157, GSN, GYS1, HAL, HAVCR1, HCAR3, HDAC11, HDAC5, HERPUD1, HEY1, HPN, HYAL3, IGSF3, IL1RAP, IL6R, INHBE, INSIG1, INSIG2, INSR, IRF1, ITM2B, KDM3A, KDM4A, KDM4B,
KLF6, LDHA, LFNG, LGALS3, LGALS8, LIF, LIMCH1, LIPG, LNPK, LOX, LOXL4, LPIN1, LRRN1, MAF, MAP1LC3B, MELTF, MFGE8, MISP, MPP2, MPZL2, MSMO1, MT-ND1, MT-ND2, MTND2P28, MUC13,
MXD4, MXI1, MYO1E, NADSYN1, NCALD, NDRG1, NFE2L1, NIPAL1, NNMT, NPPB, NPTXR, NR0B2, OPTN, ORAI3, P4HA1, P4HA2, PAG1, PAM, PCSK6, PCSK9, PDK1, PFKFB3, PFKFB4, PFKL, PGK1,
PGM1, PHKA2, PIGZ, PKM, PLAC8, PLAGL1, PLCD1, PLEKHA2, PLIN2, PLOD2, PNPLA2, PNPLA8, PNRC1, POFUT4, PPARG, PPFIA4, PPFIBP2, PPL, PPP1R13L, PPP1R3B, PPP1R3C, PPP2R5B, PTPRH, PTPRJ, PTPRM,
PVR, QSOX1, RAB11FIP4, RAB37, RAB5B, RBM47, RETSAT, RIN2, RIOK3, RIT1, RNF128, RNF19A, RNF24, S100P, SC5D, SDC4, SEMA4B, SEMA4G, SERINC2, SERPINB9, SERPIND1, SERPINE1, SERPINE2, SESN2, SLC12A2,
SLC16A3, SLC19A2, SLC1A4, SLC26A6, SLC2A1, SLC36A1, SLC4A11, SLC6A8, SLC7A2, SLIT2, SMIM14, SORBS1, SPAG1, SPAG4, SPOCK2, STARD4, STC2, SV2A, SYNPO, SYT7, TDP2, TFF2, TGFBI, TINAGL1, TLCD3A,
TMCC1, TMEM45A, TNFAIP2, TNIP1, TNS1, TOB1, TP53INP1, TP53INP2, TRABD2B, TSC22D3, TUBA1A, TUBB2B, TUBB3, TUBB8B, TXNIP, ULK1, VEGFA, VLDLR, VSIR, WIPI1, WSB1, YPEL2, ZFP36, ZG16, ZNF395

Down-regulated or lower (250):
AASDHPPT, ABCE1, ABCF2, ADAT2, ADSL, AEN, ANP32A, ARHGDIA, ARHGEF39, ARMC6, ASF1A, ASPNAT, ATAD3B, ATIC, ATP5MC1, AURKA, BAG4, BIRC5, BMI1, BOP1, BRIX1, CAD, CARM1, CARNMT1, CC2D2A,
CCDC34, CCDC86, CCNB1, CCNB2, CCNF, CCT2, CCT6A, CDC20, CDCA7, CENPA, CH507-9B2.5, CHORDC1, COA7, COPS7B, CPN2, CYP1A1, DARS2, DBN1, DDC, DDX10, DDX18, DDX21, DDX31, DDX56, DEPDC1,
DHODH, DHX30, DHX37, DHX9, DIMT1, DKC1, DKK1, DPH1, DPH2, DPH6, DTD2, E2F5, EEF2KMT, EHMT2, ELAC2, ENTR1, ERCC2, ESD, ESF1, EXOSC2, FARSB, FASTKD2, FKBP4, FLAD1, FTSJ3,
FUBP1, G2E3, GAR1, GASK1B, GCFC2, GEMIN4, GEMIN5, GNL3, GNPDA1, GOT2, GRWD1, GTF3A, GTPBP3, GTPBP4, H2AC6, H2BC12L, HIBCH, HMGB3, HNRNPDL, HNRNPU, HSP90AA1, HSPA4, HSPH1, IFRD2, IMP4,
IPO4, KDM1A, KIF20A, KIF23, KLF15, KLHL13, KNSTRN, KPNA2, KRI1, LIG3, LIMK1, LTV1, LYAR, MAK16, MAPKAPK3, MAT2A, MCCC2, MCM5, METTL5, MIOS, MPHOSPH10, MRPL15, MRPL3, MRTO4, MT1X,
MTDH, MTPAP, MYBBP1A, MYC, NAA15, NAT10, NDC80, NDUFAF4, NIFK, NIP7, NLE1, NLN, NME4, NOC2L, NOC3L, NOL10, NOL11, NOL6, NOL8, NOLC1, NOP16, NOP2, NOP56, NOP58, NPM3,
NR2C2AP, NUFIP1, NUP35, NUP93, PA2G4, PAK1IP1, PBX2, PDCD11, PFAS, PFKM, PFN2, PGAM5, PIMREG, PLD6, PLK1, PMP22, PNO1, PNPO, POLR1B, POLR1G, POLR3G, POLR3H, POP1, PRAME, PRMT3,
PRMT5, PRTG, PSRC1, PTTG1, PUM3, PUS7, PYCR3, RAB3IL1, RANGAP1, RASL10B, RBM12, RFC3, RIOX2, RPF2, RPIA, RPL22L1, RRP12, RRP15, RRP9, RRS1, RSAD1, RUMY2, RUVBL1, RXYLT1, SACK1D,
SCLY, SCRIB, SEMA3A, SF3A3, SFPQ, SGK1, SLC19A1, SLC5A6, SLIRP, SMIM30, SPDL1, SPSB2, STEAP3, STIP1, STOML2, SURF6, TACC3, TFAP4, TFB2M, TIPIN, TMEM138, TNPO2, TOMM40L, TPX2, TRABD,
TRIM65, TRNT1, TROAP, TRPM6, TTL, TTLL12, TWNK, UBE2C, UCP2, UNG, UTP14A, UTP15, UTP18, VARS1, WDR12, WDR3, WDR35, WDR43, WDR75, WDR76, WDR77, ZBTB2, ZMPSTE24, ZNHIT6, ZW10

Gene set: Huh7 Jumonjic Inhibitors Rac1 GSE125518 3
Study: GSE125518
